Set: TMA7
Species: Homo sapiens
Database: Harmonizome dataset LINCS L1000 CMAP CRISPR Knockout Consensus Signatures
Description: translation machinery associated 7 homolog (S. cerevisiae).  (NCBI Entrez Gene Database, 51372)
Link: https://ncbi.nlm.nih.gov/gene/51372
Set type: gene perturbation
Association: gene-gene associations by differential expression of gene A following perturbation of gene B
Measurement: gene expression by L1000 assay

Increased expression (250):
IFI44L, PUF60, BST2, IFI6, GAPDH, IFI44, IFITM1, TNFSF10, MX1, EPHB2, GBP1, SIRT3, NSG1, IFIT1, FSTL1, CD40, IFI27, IFIT3, CXCL14, MSX1, OAS1, FABP1, ISG15, FGFR1, BCHE,
IFI16, HERC5, OAS3, GUSBP3, MATN2, LGALS1, SPARC, LGALS3BP, OAS2, NES, OASL, DDX60, CHEK2, CASP2, HLA-B, CEACAM5, HERC6, TRIM5, XAF1, ARID4A, GIMAP4, LY6E, TACC1, CD93, CRYBG1,
EIF1AY, RSAD2, CASP1, GGH, ITM2A, IFITM2, SORL1, NDN, ACKR3, SERPINB9, ATP8B1, PRDX2, RPS4Y1, TRIM22, CASP7, EEF1D, C8orf33, BDH2, PLA2G2A, PSMB8, ADGRL2, ALDH1A2, AKR1B10, LSM5, MAGT1,
ZNF160, MCAM, GNAS, CFI, RIGI, ATP10B, SPARCL1, PLAT, ABCA8, CDH3, CBR3, SLC26A3, THYN1, CX3CL1, KLK8, CCND2, ATP1A2, MT1E, SP110, PCK1, GPA33, IFITM3, CYC1, CEACAM7, PSMD10,
ARMCX2, MSANTD2, ZNF721, SOX17, CEACAM1, FTO, ERAP2, SCRIB, CXCL10, ASAP1, OLFM4, PLSCR1, PMEL, NPIPB3, CLIC5, HMGB1, HLA-F, GIMAP6, C7, PTGER4, DMD, MYOM2, ZBTB20, JMJD6, EFNB2,
SLC4A4, LYPD1, GIPC2, PRR5L, NONO, PLAGL1, S100A2, TRAF1, COQ2, LIMA1, COL6A1, NFIB, FHL1, USP18, KLK10, MYO1C, DUSP11, ADGRG2, PRKD1, ITSN1, IRF7, STT3A, LMO2, MGP, CXCL6,
MYBPC1, FAM111A, HLA-C, HBB, MT1H, PRUNE2, LAGE3, OGFOD1, PRR11, LIG1, GPX3, STON1, FCGBP, HOXA5, ARAP3, RPS25, S1PR1, A2M, PALMD, DDX17, FBXW12, GSPT2, TADA2A, FOXF1, ZNF611,
IVL, SYNM, ICAM2, MRPS16, FXYD6, MAB21L2, TYRP1, ZNF185, SELENOW, TRIM68, DLK1, CD200, GSTA4, TAOK1, CHEK1, VWF, TRIM21, HLA-A, GAS1, MPZL2, GPX7, SMC1A, CRK, HSDL2, LY6D,
KRT1, PTCH1, ERLIN2, NDUFB6, IFI35, HYOU1, SORBS3, PSMB9, CRCT1, PXDN, RBM3, JCHAIN, ACAD8, MYOZ1, RPL23AP32, CSRP3, RTP4, DGLUCY, ZFHX4, SDHD, SELENOP, TUBA1A, IFIT2, ALPK3, GABRE,
PHACTR4, CLEC2B, FGFBP1, TNNC1, RCBTB2, RPL36, PLPBP, STEAP1, PDE3B, GRHPR, HAUS2, DMAC2L, SC5D, CDH2, CALCA, GLTP, EDNRB, CCL4, EGR2, DZIP1, DCPH1, MSN, LGALS13, SLC35A5, COL4A6

Decreased expression (248):
S100P MAP7 CYP1B1 KRT19 SLC38A1 KRT7 PERP GRB7 SERPINF1 TFRC GPNMB TOX3 RND3 STK26 SORBS2 GADD45A PIK3CA CEL LTF TPD52L1 NUPR1 C3orf52 TMEM158 GPRC5A GALNT7
AZGP1 ANO10 CTSD CEMIP IPO13 MSMB HLA-DQA1 CSTA AMDHD2 ENC1 KCNS3 FXYD3 PTP4A1 TPSAB1 S100A8 PTK2B DKK1 BTF3P11 BASP1 HMGA1 TBC1D9 GLUL ARL8B INHBA BIK
COBL CHP1 MICAL2 CRYM PTGES FTH1 LYN TESC PLK2 ATP2B1 DNAJC6 SLC5A6 DSP F5 CRISP3 CTSH AKR1C2 PSME4 TGM2 HIRA AKR1C1 MUC1 EPCAM ABHD5 THBS2
SFRP4 KRAS TSPAN1 ICA1 FST ODC1 NEBL STAM BLNK OSR2 MTCL1 HSPA4 HDAC9 CTSK PMP22 BLVRB HCRT CARMIL1 STEAP3 SCN3A SNX13 P2RX5 MRPL12 SH3BP4 SMURF2
TARP DIPK1A OAZ3 MMP9 GARS1 FPR1 SLC25A14 CAPN1 TGFA H1-2 DCN B4GALT3 GULP1 MYRF PRKAR2B DPYSL2 CHGB PGAP3 ASNS H2AC8 AKAP9 SMPDL3A CITED2 ZNF580 ECT2
YBX3 S100A9 PLPPR4 TM9SF3 SLC38A2 CD37 HSPA1A AKAP12 RNF103 CYB5A PALLD GLOD4 NEAT1 ABI1 CXCR4 S100A14 PSMD3 NUAK1 MARCHF3 ROBO1 SERPINA5 PREPL QPCT DCLK1 DACT1
PPP1R15A NMD3 MFAP5 ENTPD3 CALB1 LRPPRC DDAH1 ASPN MAGEA3 CBFA2T3 MYO5A EPHB6 INPP5A GSPT1 DEF8 TCN1 USP7 PLPP2 OSBPL10 OFD1 ZBTB18 CCN5 NPL AQP3 RGS10
TRIM37 RTN3 MIOS FGF13 CD52 CHST2 MBL2 PHLDA2 PAX5 CTNNA2 SUPV3L1 IRF6 EPS8 RPS6KB1 H2BC5 PCYT2 TPST2 RC3H2 QSOX1 KIF5B PSCA EIF2AK3 KIAA0040 ATXN10 RUNX1
NOX4 COL11A1 DPM3 SERPINA3 VARS1 RNF128 HGS PI4KA GNPTAB CD4 UCP2 TNFAIP3 BAG2 AHR DST PHACTR2 APMAP PLCL2 CCN3 KLC2 FOXD1 USP15 NSG2 GALNT1 UGCG
PTPRF EFHD1 MS4A1 GNL2 SIKE1 EIF1B PDP1 ANXA4 SLC39A14 INPP4B PRSS8 PAWR GATAD2A ARHGAP12 TLK2 DGKZ ERMP1 SAC3D1 IPCEF1 AKR1C3 MRPS12 ACAN AP1S1
